# Isotretinoin-125 mg/kg in Corn Oil-Rat-Liver-1d

Organism: Rattus norvegicus
Source: Enrichr library DrugMatrix
Set type: genes differentially expressed in rat or human cells and tissues after a compound
Resource: https://ntp.niehs.nih.gov/drugmatrix/

Up-regulated or higher (298):
Acta2, Adam10, Adhfe1, Adi1, Adora1, Adra2b, Agl, Ahcy, Akap4, Akr1a1, Aldh3a2, Aldh6a1, Amacr, Anapc5, Ang, Apcs, Apoa1, Arf4, Arg1, Asgr1, Atp5f1d, Atp5mc1, Atp5pb, Atp5po, Avpr1a,
Azgp1, Bcas2, Bckdhb, Bkgd, Bzw1, C13h1orf115, C1qbp, C2, C3, C4bpb, C5l1, C9, Ca3, Calm2, Canx, Carhsp1, Ccl22, Cd1d1, Cd63, Cdc42, Cdh1, Cdk1, Cept1, Cfi, Cfl1,
Cib2, Cideb, Cisd3, Clta, Cops9, Cp, Creg1, Crot, Crym, Ctsc, Ctsh, Cxxc5, Cycs, Cyp26b1, Cyp2c22, Cyp2c6, Cyp2e1, Cyp3a18, Cyp3a9, Cyp4f6, Cyp51, Dhrs3, Diaph1, Dio1, Dnaja2,
Dnajc3, Dnajc9, Dpyd, Dpys, Dusp7, Eci3, Ei24, Erp29, Ewsr1, Farsb, Fasn, Fbp1, Fbxo7, Fgb, Fmo1, Fmo5, Fth1, G0s2, Gbe1, Gckr, Gdi2, Gk, Gnmt, Gpm6a, Grpel1,
Gspt1, Gsta3, Hacd2, Hdac1, Herc4, Hmgb1, Hmgn1, Hmgn3, Hp1bp3, Hprt1, Hsd17b6, Hsd3b7, Hyls1, Icam1, Id2, Idh3g, Iftap, Igfbp2, Isca2, Isg20l1, Itih3, Itih4, Itpa, Khk, Kynu,
Lamp1, Lamtor2, LOC120101643, LOC685548, Lrp1, Lypla1, Lypla2, Manf, Map2k5, Marchf6, Mat1a, Mbl1, Mdh2, Mgat3, Mgat4b, Mif, Mpc1, Mpnd, Mrps18b, Mrps28, Mrps30, Mrps35, Mtarc1, Mtch2, Mtor,
Mxd4, Ndufs6, Ndufs7, Nfe2l2, Nherf1, Ninj1, Nipsnap1, Nipsnap3a, Nit2, Npm1, Nqo1, Nr1h4, Nsdhl, Nsun2, Nt5e, Orm1, Pcbp1, Pdia3, Pdia4, Pdlim1, Pgam1, Pgk1, Pianp, Plau, Ppa1,
Ppp1ca, Prcp, Prdx1, Prmt2ip, Proc, Psma1, Psma2, Psma4, Psma5, Psma6, Psmb9, Psmc5, Psmd2, Psmd6, Psme2, Pth2r, Pts, Pttg1ip, Pyroxd2, Qki, Rab11a, Rab38, Rad23b, Ranbp1, Rarres2,
Rb1, Rbp1, RGD1564906, RGD1565157, Rnaset2, Rnf128, Rnf19a, Rnf5, Rpl10, Rpl18, Rpl35a, Rpp14, Rps10, Rps11, Rps19, Rps20, Rps3a, Rps6, Rps7-ps20, Rpsa, Rraga, S100a16, Samm50, Sar1b, Sc5d,
Sccpdh, Scp2, Sec11a, Secisbp2l, Selenof, Selenow, Septin2, Serpina3c, Serpina3m, Serpina3n, Shmt2, Sigmar1, Slc16a1, Slc25a25, Slc40a1, Smpd1, Snrpb, Snrpel1, Snw1, Sod1, Spc24, Sppl2a, Srd5a1, Srd5a2, Srsf5,
Ssr3, Stard10, Stat2, Stt3b, Sub1, Sult1b1, SULT1C1, Swi5, Tbce, Tgm2, Thada, Timm23, Tmbim6, Tmed10, Tmed2, Tmed9, Tmem134, Tmem135, Tmem218, Tmem50a, Tmem53, Tnfrsf9, Tpsb2, Tpt1, Ttc13,
Tuba1b, Tubb4b, Tubb5, Ube2r2, Ube2z, Ubqln1, Upb1, Uqcrc2, Urah, Use1, Uso1, Vapa, Vdac2, Vegfa, Vps29, Wbp2, Yipf1, Yipf5, Ywhag, Zfp36l1, Zfp36l2, Zfyve21, Znrf1

Down-regulated or lower (302):
Hebp1, Apoa2, Vkorc1, Hadh, Abcb11, Gsta2, Ppcs, Osgin1, Hectd1, Tsku, Son, Enpp2, Ibsp, Bcap31, Pigr, Dcxr, Depp1, Stac3, Ltap1, C4bpa, Selenbp1, Cisd1, Cdv3l1, Iah1, Gars1,
Bri3, Rps17, Naxd, Csad, Lage3, Amfr, Mvd, Pah, Decr1, Sarnp, RGD1565889, Oxr1, Wdr83os, Fabp7, Emc3, Mrps25, Akr1d1, Asgr2, Acat1, Cpt1a, Ndufa5, Gstm1, Furin, Crat, Acsl1,
Psmb7, Cxcl12, C1qa, Sdc2, Psmb3, Rab6a, Sds, Ldhal1, Glyatl2, Txn1, Gjd2, Nudt7, Uox, C1qb, Tmem205, Pgrmc1, Abcc6, Plaat3, P4hb, Msmo1, Hadhb, Akr7a3, Tram1, Cpb2, Sult2a1,
RT1-Da, Abca8a, Cyp2c11, Rida, Nrep, Dhtkd1, Prelid1, As3mt, Dmac1, Sars1, Nptxr, Cpn1, St3gal6, Adora3, Hsd17b2, Glod5, Fkbp11, C18h18orf32, Sf3b2, Echdc2, Acaa1b, Babam2, Churc1, Cyp8b1, Serping1,
Cyp7a1, Selenop, Dnajc15, Rbm25l1, Cd74, Smad5, Pfdn5, Sdhd, Vps51, Tst, Abhd2, Dram2, HSD3B, Acadl, Kcna2, Herpud1, Ndufb7, Mcee, Rrp7a, Ugp2, Psme4, Acp2, Mgst1, Fads1, Rcl1,
Atp5mc2, Ca5a, Hrg, Ddc, Sult1a1, Txnip, Cox7b, Slpi, Serpina10, Mfsd2a, Slc27a2, Rpl32, Ndfip1, Tmem14c, Pck1, Rpl23, Acadvl, Adh1c, Lactb2, Ephx1, C5h1orf50, Cert1, Apoa5, Nedd8, Pdia5,
Cmc1, Ehhadh, LOC302085, Ces1e, Tmem256, Rpl10a, Gjb1, Tm4sf4, Rpl39, Pemt, Hacl1, Rbm8a, Mrfap1, Guk1, Tcp1, Prdx2, Mrps33, Acox2, Klkb1, Cela1, Dpp4, Myd88, Cpt2, Sec63, Insig2,
Rab29, Acsl4, Tyrobp, Pecr, Hspb8, Fbxw5, Cth, Abat, Cavin3, Spcs3, Nlgn2, Comt, Plac8, Ndufa3, Nit1, Gc, Cpq, Tbca, Rbbp7, Ubl4a, Tat, Sult1e1, Prph, Arap1, C1qc,
Rpl6, Cyb5a, Fbxo9, Rps8, Spp2, Fahd2a, Atp5mc3, Slc38a4, Macrod1, Serpind1, Mtarc2, Acox1, Nupr1, Abcc2, Vmp1, Pmvk, Adtrp, Cbs, Fads2, Gstt3, Hexa, Prodh2, Ugt2b15, Ftcd, Adh4,
Higd2a, Serf2, Lgals8, Slc6a13, Eef1b2, Ctdsp1, Serp1, Alb, Fetub, Mrps5, Dynlt3, Cyp2a2, Pon1, Acss2, Ebpl, Inmt, Snx5, Aadac, Clpp, Glul, Mrpl11, Ccdc22, Slc25a30, Cmbl, Tmem150a,
Yrdc, Atp5f1a, Lamtor4, Ugdh, Slc19a2, Retsat, Psme1, Ces1c, Acly, Cyp17a1, Tmem223, Dao, Rnase4, Luc7l2, Pon2, Tln1, Cd302, Cyp1a2, Anpep, Mrpl28, Hnrnpm, Cdo1, Stap2, Hspa5, Hao2,
Pbld1, A2m, Eif3h, Hp, Hspe1, Acadm, Tm9sf2, Fabp1, Acaa2, Micos10, Akr1c14, Txndc15, Cyp3a23-3a1, Slc22a18, Aox1, Baat, Pabir1, Snrnp25, Dnase1l3, Reep6, Dmgdh, Gamt, Erlin1, Npc2, Os9,
Apoe, Hmgcs1
